Set: CPC015 MCF7 24H-deguelin(-)-10.0
Species: Homo sapiens
Database: Enrichr library LINCS L1000 Chem Pert
Set type: genes differentially expressed after treatment with a drug or compound
Resource: https://clue.io/

Up-regulated or higher (28):
- ASRGL1 (asparaginase and isoaspartyl peptidase 1)
- ARHGEF3 (Rho guanine nucleotide exchange factor 3)
- GNL3L (G protein nucleolar 3 like)
- BHLHE40 (basic helix-loop-helix family member e40)
- EIF4E (eukaryotic translation initiation factor 4E)
- PTK2B (protein tyrosine kinase 2 beta)
- AMACR (alpha-methylacyl-CoA racemase)
- PLSCR2 (phospholipid scramblase 2)
- PROS1 (protein S)
- GDI2 (GDP dissociation inhibitor 2)
- SH3BP5 (SH3 domain binding protein 5)
- ADH5 (alcohol dehydrogenase 5 (class III), chi polypeptide)
- ZNF10 (zinc finger protein 10)
- PNP (purine nucleoside phosphorylase)
- AURKA (aurora kinase A)
- RAD50 (RAD50 double strand break repair protein)
- CYP2E1 (cytochrome P450 family 2 subfamily E member 1)
- RPL31 (ribosomal protein L31)
- APOE (apolipoprotein E)
- HLF (HLF transcription factor, PAR bZIP family member)
- TAF1A (TATA-box binding protein associated factor, RNA polymerase I subunit A)
- ITGB2 (integrin subunit beta 2)
- ARHGEF10 (Rho guanine nucleotide exchange factor 10)
- ADCY2 (adenylate cyclase 2)
- UBQLN2 (ubiquilin 2)
- SNCA (synuclein alpha)
- HEMK1 (HemK methyltransferase 1, mitochondrial release factors N(5)-glutamine)
- PACSIN3 (protein kinase C and casein kinase substrate in neurons 3)

Down-regulated or lower (68):
GNB3, AMD1, BCL6, STAT5B, SACK1E, ATP6V1A, TIMM17B, CES3, ARL1, ADGRA2, H2AC8, ACOT13, GABRG2, GML, ETF1, GPX7, ATP6V1D, ARHGDIB, INPP1, CXCL1, GAS7, CD47, PSME2, RSRP1, APPBP2,
CD24, NENF, GPLD1, DBN1, GMNN, CDC16, TRAM2, FOLH1, GK, CDHR5, BCL2, ASTN1, DLX4, IL1B, FLJ11292, ARHGAP26, DCAKD, ANXA3, GFI1B, LAGE3, PAFAH1B3, GUCY1A2, CYP2C9, USP7, ASNS,
IL17RC, ADAM5, AFF1, CACNG1, ASB1, FRAT1, ANKRD12, MYL9, AMH, LSR, GNAS, GUCA2B, ANKRD27, WASF3, CDH18, MTCL1, NRCAM, KIF14
